Organism: Homo sapiens
Source: Enrichr library LINCS L1000 Chem Pert
Set type: genes differentially expressed after treatment with a drug or compound
Resource: https://clue.io/

Up-regulated or higher (62):
- DTL (denticleless E3 ubiquitin protein ligase adapter)
- CAPN1 (calpain 1)
- XK (X-linked Kx blood group antigen, Kell and VPS13A binding protein)
- IER3IP1 (immediate early response 3 interacting protein 1)
- PRAMEF11 (PRAME family member 11)
- ITCH (itchy E3 ubiquitin protein ligase)
- NAV2 (neuron navigator 2)
- MNAT1 (MNAT1 component of CDK activating kinase)
- CCNC (cyclin C)
- TRIM13 (tripartite motif containing 13)
- TCF12 (transcription factor 12)
- C2CD5 (C2 calcium dependent domain containing 5)
- CCND2 (cyclin D2)
- CLCNKB (chloride voltage-gated channel Kb)
- PATJ (PATJ crumbs cell polarity complex component)
- PPIA (peptidylprolyl isomerase A)
- LMO4 (LIM domain only 4)
- PPFIBP1 (PPFIB scaffold protein 1)
- COCH (cochlin)
- RALBP1 (ralA binding protein 1)
- HUNK (hormonally up-regulated Neu-associated kinase)
- RBM15B (RNA binding motif protein 15B)
- MARS1 (methionyl-tRNA synthetase 1)
- PRNP (prion protein (Kanno blood group))
- NPM1 (nucleophosmin 1)
- IL22RA1 (interleukin 22 receptor subunit alpha 1)
- L1CAM (L1 cell adhesion molecule)
- CBLL1 (Cbl proto-oncogene like 1)
- GRM4 (glutamate metabotropic receptor 4)
- OR1D2 (olfactory receptor family 1 subfamily D member 2)
- IRF5 (interferon regulatory factor 5)
- HYOU1 (hypoxia up-regulated 1)
- PTPRO (protein tyrosine phosphatase receptor type O)
- TCF20 (transcription factor 20)
- ERG28 (ergosterol biosynthesis 28 homolog)
- LSM14A (LSM14A mRNA processing body assembly factor)
- ADAM10 (ADAM metallopeptidase domain 10)
- DBH (dopamine beta-hydroxylase)
- CD40 (CD40 molecule)
- DCAF11 (DDB1 and CUL4 associated factor 11)
- PPFIBP2 (PPFIB scaffold protein 2)
- NPAS1 (neuronal PAS domain protein 1)
- NPHP4 (nephrocystin 4)
- HSPG2 (heparan sulfate proteoglycan 2)
- YRDC (yrdC N6-threonylcarbamoyltransferase domain containing)
- SNCA (synuclein alpha)
- EHD2 (EH domain containing 2)
- CHML (CHM like Rab escort protein)
- KDR (kinase insert domain receptor)
- POU3F2 (POU class 3 homeobox 2)
- HUS1 (HUS1 checkpoint clamp component)
- ADRA2B (adrenoceptor alpha 2B)
- SYNRG (synergin gamma)
- DPF2 (double PHD fingers 2)
- THAP11 (THAP domain containing 11)
- EPS15 (epidermal growth factor receptor pathway substrate 15)
- CNOT3 (CCR4-NOT transcription complex subunit 3)
- ATP2A3 (ATPase sarcoplasmic/endoplasmic reticulum Ca2+ transporting 3)
- WFDC8 (WAP four-disulfide core domain 8)
- ADH5 (alcohol dehydrogenase 5 (class III), chi polypeptide)
- CUL9 (cullin 9)
- PRDM5 (PR/SET domain 5)

Down-regulated or lower (62):
- ABCA2 (ATP binding cassette subfamily A member 2)
- ADAMTS2 (ADAM metallopeptidase with thrombospondin type 1 motif 2)
- AHNAK (AHNAK nucleoprotein)
- AIMP2 (aminoacyl tRNA synthetase complex interacting multifunctional protein 2)
- AKR1A1 (aldo-keto reductase family 1 member A1)
- ALDH3B1 (aldehyde dehydrogenase 3 family member B1)
- AMDHD2 (amidohydrolase domain containing 2)
- ANKRA2 (ankyrin repeat family A member 2)
- AP1M2 (adaptor related protein complex 1 subunit mu 2)
- AQP1 (aquaporin 1 (Colton blood group))
- ARHGAP25 (Rho GTPase activating protein 25)
- ARHGAP28 (Rho GTPase activating protein 28)
- ARL3 (ARF like GTPase 3)
- ARL4D (ARF like GTPase 4D)
- ARPC2 (actin related protein 2/3 complex subunit 2)
- ATXN10 (ataxin 10)
- BCAT2 (branched chain amino acid transaminase 2)
- BCLAF1 (BCL2 associated transcription factor 1)
- BEND5 (BEN domain containing 5)
- BLTP1 (bridge-like lipid transfer protein family member 1)
- CADM4 (cell adhesion molecule 4)
- CARMIL1 (capping protein regulator and myosin 1 linker 1)
- CCDC106 (coiled-coil domain containing 106)
- CCL18 (C-C motif chemokine ligand 18)
- CCL19 (C-C motif chemokine ligand 19)
- CCND3 (cyclin D3)
- CDC40 (cell division cycle 40)
- CEACAM5 (CEA cell adhesion molecule 5)
- CFLAR (CASP8 and FADD like apoptosis regulator)
- CHMP6 (charged multivesicular body protein 6)
- CHRNG (cholinergic receptor nicotinic gamma subunit)
- CLDN7 (claudin 7)
- CLEC4M (C-type lectin domain family 4 member M)
- CLN8 (CLN8 transmembrane ER and ERGIC protein)
- COL18A1 (collagen type XVIII alpha 1 chain)
- CTRB2 (chymotrypsinogen B2)
- DNAJC1 (DnaJ heat shock protein family (Hsp40) member C1)
- DNAJC22 (DnaJ heat shock protein family (Hsp40) member C22)
- DRAM1 (DNA damage regulated autophagy modulator 1)
- DYNC2LI1 (dynein cytoplasmic 2 light intermediate chain 1)
- EDRF1 (erythroid differentiation regulatory factor 1)
- EEF1D (eukaryotic translation elongation factor 1 delta)
- EML3 (EMAP like 3)
- ESRRA (estrogen related receptor alpha)
- F11R (F11 receptor)
- FAM149B1 (family with sequence similarity 149 member B1)
- FN1 (fibronectin 1)
- FOS (Fos proto-oncogene, AP-1 transcription factor subunit)
- FXYD5 (FXYD domain containing ion transport regulator 5)
- GABRR2 (gamma-aminobutyric acid type A receptor subunit rho2)
- GET1 (guided entry of tail-anchored proteins factor 1)
- GGA1 (golgi associated, gamma adaptin ear containing, ARF binding protein 1)
- GRB10 (growth factor receptor bound protein 10)
- HADHA (hydroxyacyl-CoA dehydrogenase trifunctional multienzyme complex subunit alpha)
- HLA-DMA (major histocompatibility complex, class II, DM alpha)
- HLA-DRA (major histocompatibility complex, class II, DR alpha)
- LINC01565 (long independently transcribed non-coding RNA 1565)
- POP4 (POP4 ribonuclease P/MRP subunit)
- RAB11B (RAB11B, member RAS oncogene family)
- RAC2 (Rac family small GTPase 2)
- SH3BP5 (SH3 domain binding protein 5)
- TOP2A (DNA topoisomerase II alpha)

Gene set: CPC013 HA1E 6H-s-8599-10.0
